# Effect Amphetamine Overactive Lines GSE117045 1

Organism: Mus musculus
Source: Enrichr library RNAseq Automatic GEO Signatures Mouse
Set type: genes differentially expressed between conditions of a GEO RNA-seq study

Up-regulated or higher (250):
1810049J17Rik, Abi3bp, Abitram, Abl2, Acsl3, Acss2, Adcy9, Adgrb3, Adnp, Aff3, Akt3, Alg10, Alpk1, Amd2, Ank2, Anxa11, Ap2a1, Ap2a2, Ap4e1, Arhgap15, Arhgap21, Arhgap25, Arhgap32, Arhgap5, Arhgef12,
Arhgef3, Arhgef9, Arid5b, Arnt2, Ash1l, Atp2a2, Atp2b4, Atrn, Atrx, Azin1, B230219D22Rik, Brinp2, Bzw1, C1ql3, Cacnb2, Capza1-ps1, Ccn4, Ccz1, Cdc50a, Cdh10, Cdh22, Cdhr1, Cdkl5, Cebpd, Celsr2,
Cfap251, Chrnb3, Chsy3, Cilp2, Clcnka, Cmtm4, Cnksr2, Cog5, Cwh43, Cyb5b, D430041D05Rik, D630036H23Rik, Dclk1, Dgkh, Dgki, Dmxl2, Dnajc6, Doc2a, Dock4, Efcab6, Eif1ax, Emp2, Etl4, Exoc3l2, Exoc6,
Fam149a, Fam171b, Faxc, Fbxo47, Fbxw23, Foxa3, Frmpd4, Frrs1l, Fzd3, Gabbr1, Gabra5, Galnt14, Garem1, Gask1b, Gm11733, Gm18609, Gm18733, Gm18775, Gm43064, GM9987, Gphr, Gpr22, Grik3, Grm3, Grm5,
Hivep2, Homer2, Igsf21, Insl6, Irgc, Itprid1, Jak1, Kalrn, Kcna1, Kcng1, Kcnj6, Kcnma1, Kif5a, Kifbp, Kit, Klf13, Klf9, Lix1, Lmbrd1, Lmbrd2, Lrp1b, Lrrtm2, Luzp2, Mapk13, Marchf1,
Mbtps2, Megf9, Mest, Mfsd2a, Mllt11, Mmp16, Mtmr12, Myo1e, Myo5a, Myt1l, Naaladl2, Nav3, Ncoa1, Ndst1, Necab1, Nedd9, Nhsl2, Noc2l, Nr2c2, Nrcam, Nxph1, Or51e2, Orai2, Pakap, Papolg,
Pcdhga1, Pcdhga10, Pcdhga12, Pcdhga5, Pcdhga6, Pcdhgb4, Pcdhgc3, Pcsk2, Pde1a, Pdk4, Pdlim1, Pdpr, Pgm2l1, Pik3r1, Pkp1, Plpp6, Ppm1e, Prkce, Prpf8, Prss12, Prss35, Cap1, Prx, Prxl2b, Psd3,
Ptgr2, Ptpn20, Ptprn2, Rab11fip2, Rad21, Rap2b, Rapgef2, Rapgef4, Rasal2, Rasgrp1, Reln, Rimbp3, Rnf43, Rph3a, Scube3, Sdk2, Secisbp2l, Serinc1, Serpina10, Sertad4, Sh3gl2, Sh3rf1, Shc3, Shld2, Sipa1l1,
Slc16a14, Slc16a7, Slc1a2, Slc24a4, Slc35f1, Slc8a1, Slc9a7, Slco4c1, Slitrk5, Snrnp200, Sntb2, Sort1, Spata31f1a, Srl, St7, Sub1, Susd1, Synm, Syt11, Tcea1, Tenm3, Tfap2d, Thrsp, Tll1, Tmem168,
Tmem203, Tmem229a, Tmem44, Tmem74, Tnmd, Topbp1, Trim75, Trio, Ttc9, Tyrp1, Usf3, Usp15, Vinac1, Vps33a, Vps35, Wwc2, Xkr4, Zbtb16, Zbtb18, Zbtb33, Zc2hc1a, Zfp11, Zfp281, Zfpm2, Zyg11b

Down-regulated or lower (250):
Rexo4, Wfdc1, Capza1, Igip, S100a10, Csdc2, P4ha3, Rcc1l, Thbs3, Mterf4, Ctnnbip1, Sh2d1a, Akap8l, Lsm7, Fam193b, Slc27a3, Or2h1b, 2610005L07Rik, Snx32, Foxc2, Usp40, Gm7707, Sox7, Gm21244, Eif4e3,
Hnrnph3, AK157302, Ccdc14, Cops9, Srsf6, Clcn1, Krabd3, Tstd2, Iqgap1, Aass, Gabpb1, Akap8, Nek1, Ssh3, Rbm6, Gm16181, Adamts10, Polr3gl, Dcp1b, Rps17, Ddhd1, Pmf1, Cd46, Acot13, Itga10,
9430015G10Rik, Mettl6, Hsf4, Rnaseh2c, Gng11, Tk1, Irf3, Mrps16, Fkbp7, Mllt6, Plcg1, Id3, Rbm33, Tapbp, Emc9, AC152063.15, Tfap4, Pusl1, Crip3, Rps15, Vgll3, Tcirg1, Utp11, Tekt5, Gstt1,
Txn1, Tpcn2, Ccdc107, Kansl3, Gm17970, Ypel4, Slc6a20b, Bend7, Stx16, Gm3752, Fancg, Irag1, Chchd1, Mettl26, Anp32b, Mapk1ip1, Gm10647, Cd200r2, Hypk, Terf1, Gramd1a, Tmem176a, Taf15, Gm3755, Rarg,
Gm12537, Pcsk1n, Jag2, Tspyl2, Srsf1, Shkbp1, Slc22a8, Trib3, Nop10, Mettl25b, Insrr, Zrsr2-ps1, Gm7889, Ahsa2, Slc39a7, GM9747, Stk38, Lct, Ebpl, Msi1, Snrnp70, Map4k2, S100a11, Lin28b, Hrc,
Srek1, Rbm4b, Zfp692, Slc31a2, Rbm8a, Adissp, Rbm12b2, Musk, Rpl3l, Pecam1, Rps15a, Paqr6, Gm15280, Gm20605, Zfp219, Ankrd10, Invs, Ube3d, TAZ, Lime1, 1700123K08Rik, Mrgbp, Srsf9, Tmem91, Ramp2,
Mrpl52, Crtc2, Dmpk, Trmt112, Mov10, Nop56, H2-Q10, Cdh15, Mif4gd, Mmp23, Cd72, Phkg2, Scnm1, Flt1, Tle2, Irf6, Pgpep1, Zcchc3, Nos3, Ca14, Clasrp, Phf1, Pon2, Naa16, Psmb10,
Trabd, Coro6, Zfp60, Pabpn1, Mrps25, Pgrmc2, Zfp811, H2-M5, Inha, Uaca, Numa1, Ddx55, Safb, Tmem39a, Rfxank, Arhgef5, Naxe, Heyl, H2-T13, Lix1l, Bcat2, Rtraf, H2-DMb1, Chrna10, Faap20,
Lama4, Ptgds, Myct1, Pot1b, Msantd2, Cd48, Thbd, Acrbp, AC182748.2, Pasd1, Garin2, Pear1, Adcy4, Zbtb44, Akap17b, Apobec2, B3gnt8, Glt8d1, Shfl, Ahcyl2, Rnft1, Ing4, Gm6939, 1700048O20Rik, Luc7l3,
Acp6, Casp12, Nsun5, Slc4a2, Tardbp, Bnc2, Cdr2l, Cldn34c1, Prpsap1, Dnmt3a, Kmt5c, Atg16l2, Ptprb, Setdb1, Vmn1r206, Adamts16, Mcmdc2, Dgcr8, Prpf39, Zmym6, Pnisr, Tpo, Angpt2, Spata4, Nherf4

Study: GSE117045
